# LJP008 PC3 24H-pracinostat-3.33

Organism: Homo sapiens
Source: Enrichr library LINCS L1000 Chem Pert
Set type: genes differentially expressed after treatment with a drug or compound
Resource: https://clue.io/

Up-regulated or higher (107):
- MAN2B1 (mannosidase alpha class 2B member 1)
- CCND3 (cyclin D3)
- TIPARP (TCDD inducible poly(ADP-ribose) polymerase)
- G6PD (glucose-6-phosphate dehydrogenase)
- ETNK1 (ethanolamine kinase 1)
- AKR1C2 (aldo-keto reductase family 1 member C2)
- PRPF4 (pre-mRNA splicing tri-snRNP complex factor PRPF4)
- CDKN1A (cyclin dependent kinase inhibitor 1A)
- TUBB2A (tubulin beta 2A class IIa)
- AKR1C1 (aldo-keto reductase family 1 member C1)
- MLF1 (myeloid leukemia factor 1)
- PCP4 (Purkinje cell protein 4)
- SERPINE1 (serpin family E member 1)
- MAST3 (microtubule associated serine/threonine kinase 3)
- RCAN1 (regulator of calcineurin 1)
- AKR1C3 (aldo-keto reductase family 1 member C3)
- ENPP1 (ectonucleotide pyrophosphatase/phosphodiesterase 1)
- YWHAZ (tyrosine 3-monooxygenase/tryptophan 5-monooxygenase activation protein zeta)
- AREG (amphiregulin)
- RAB11FIP1 (RAB11 family interacting protein 1)
- CLDND1 (claudin domain containing 1)
- NEU1 (neuraminidase 1)
- TOMM70 (translocase of outer mitochondrial membrane 70)
- TM7SF2 (transmembrane 7 superfamily member 2)
- PROM1 (prominin 1)
- AOPEP (aminopeptidase O (putative))
- GRWD1 (glutamate rich WD repeat containing 1)
- NOSIP (nitric oxide synthase interacting protein)
- TMSB15A (thymosin beta 15A)
- GPX3 (glutathione peroxidase 3)
- THEMIS2 (thymocyte selection associated family member 2)
- PEG3 (paternally expressed 3)
- NCALD (neurocalcin delta)
- ITM2C (integral membrane protein 2C)
- LTA4H (leukotriene A4 hydrolase)
- BST2 (bone marrow stromal cell antigen 2)
- ATP6V0D1 (ATPase H+ transporting V0 subunit d1)
- CADM1 (cell adhesion molecule 1)
- CITED2 (Cbp/p300 interacting transactivator with ED-rich tail 2)
- SQSTM1 (sequestosome 1)
- H4C8 (H4 clustered histone 8)
- ARPC4 (actin related protein 2/3 complex subunit 4)
- PRKAR2B (protein kinase cAMP-dependent type II regulatory subunit beta)
- RIOK3 (RIO kinase 3)
- GPR88 (G protein-coupled receptor 88)
- C6orf62 (chromosome 6 open reading frame 62)
- KLHL24 (kelch like family member 24)
- CSRP1 (cysteine and glycine rich protein 1)
- GSTM3 (glutathione S-transferase mu 3)
- CD24 (CD24 molecule)
- IFT57 (intraflagellar transport 57)
- FADS3 (fatty acid desaturase 3)
- PSAP (prosaposin)
- POLG2 (DNA polymerase gamma 2, accessory subunit)
- DDIT4 (DNA damage inducible transcript 4)
- BTG1 (BTG anti-proliferation factor 1)
- H3C10 (H3 clustered histone 10)
- MAOB (monoamine oxidase B)
- TNFAIP3 (TNF alpha induced protein 3)
- IGF1R (insulin like growth factor 1 receptor)
- MMP1 (matrix metallopeptidase 1)
- FAM171A1 (family with sequence similarity 171 member A1)
- SCG2 (secretogranin II)
- ISG15 (ISG15 ubiquitin like modifier)
- PPP3CA (protein phosphatase 3 catalytic subunit alpha)
- H2AC6 (H2A clustered histone 6)
- DNAJC6 (DnaJ heat shock protein family (Hsp40) member C6)
- HMOX1 (heme oxygenase 1)
- SLC19A2 (solute carrier family 19 member 2)
- GLO1 (glyoxalase I)
- IGHM (immunoglobulin heavy constant mu)
- IFI6 (interferon alpha inducible protein 6)
- CCN2 (cellular communication network factor 2)
- FAM117A (family with sequence similarity 117 member A)
- H1-2 (H1.2 linker histone, cluster member)
- IFI44L (interferon induced protein 44 like)
- PEG10 (paternally expressed 10)
- STOM (stomatin)
- MAPRE2 (microtubule associated protein RP/EB family member 2)
- EDNRB (endothelin receptor type B)
- IMPA2 (inositol monophosphatase 2)
- TSPAN7 (tetraspanin 7)
- ALDOA (aldolase, fructose-bisphosphate A)
- RAB31 (RAB31, member RAS oncogene family)
- BIRC3 (baculoviral IAP repeat containing 3)
- GRN (granulin precursor)
- IL32 (interleukin 32)
- STAT1 (signal transducer and activator of transcription 1)
- CCL20 (C-C motif chemokine ligand 20)
- GET1 (guided entry of tail-anchored proteins factor 1)
- NEDD9 (neural precursor cell expressed, developmentally down-regulated 9)
- ATF3 (activating transcription factor 3)
- IFI30 (IFI30 lysosomal thiol reductase)
- KIF5C (kinesin family member 5C)
- SKIC2 (SKI2 subunit of superkiller complex)
- CLDN3 (claudin 3)
- CCDC85B (coiled-coil domain containing 85B)
- TUBB2B (tubulin beta 2B class IIb)
- IFI27 (interferon alpha inducible protein 27)
- VAT1 (vesicle amine transport 1)
- ATP6V1D (ATPase H+ transporting V1 subunit D)
- RAB29 (RAB29, member RAS oncogene family)
- DAPK1 (death associated protein kinase 1)
- OLFM4 (olfactomedin 4)
- BAMBI (BMP and activin membrane bound inhibitor)
- TKT (transketolase)
- DACH1 (dachshund family transcription factor 1)

Down-regulated or lower (113):
CCL19, DLG5, LOXL1, TM4SF1, MLPH, SGPL1, ARHGDIB, HMGA2, SPRY2, JADE2, HOXB2, RAB25, GALNT12, ITGB4, OGFOD3, CFH, IFI16, PLEKHJ1, ZWINT, SPRR3, NID1, LRRC15, MGST2, FOSL1, SMARCC1,
MUC5B, TFDP1, SORBS3, SRI, NME4, PCLAF, PON2, ALDH5A1, SLC35F2, CX3CR1, GOLM1, ITGB5, DUSP4, LXN, NIBAN1, PCBD1, UBE2E3, TNS3, AGR2, SLC2A10, SLC5A3, FBN1, PPP1R3C, DKK1, CALR,
SCEL, ANO1, CBR3, PSMC2, ICAM3, POLE2, PDE4A, COL6A2, FSTL1, VCAN, C3, NTS, MYOF, PLTP, FERMT1, MCM3, HOXB6, ACSL5, TF, SUCLG2, COPS7A, MLLT11, RANGRF, KLK11, KEAP1,
TLCD3A, PMP22, USP22, FABP5, ABLIM1, CDK2AP1, MAP4K4, UBE2J1, KLK10, CCNB2, EXPH5, KAT6B, ADI1, LPAR1, NNT, PDGFRA, A2M, HDGFL3, MYO5C, MAPK13, MCM5, NMI, HOXB7, NUP85, COL6A1,
PDLIM1, P4HTM, SCUBE2, ALDH1A3, FEZ2, MTMR11, ESR1, MUC16, ULK2, FMOD, ALDH3A1, AUTS2, SPARCL1
